Selenbp2 KO mouse GSE36697 sample 2399
Mus musculus, Enrichr library Gene Perturbations from GEO

Study: GSE36697
Set type: genes differentially expressed after knockdown, knockout, mutation or overexpression of the named gene
Resource: http://www.ncbi.nlm.nih.gov/geo/

Up-regulated or higher (243):
Exosc2, Slc10a1, Ccdc138, S100a6, mt-Co3, Sema7a, Mycn, Chchd10, Sfrp4, Rpl10a, Utp6, Mgp, Plxnb2, Uck1, Txn1, Efnb1, Acaa2, Cox6a1, Eif3m, Tnni3, Irx3, Tef, Vwa3b, Psap, Mtch1, Midn,
Hk1, Hsd3b2, Hsd17b1, Rack1, Pabpn1, Rpl7a, Fabp5, Mmp11, Ppp1r3b, Fxyd6, Lgmn, Rpl35, Sparc, Enc1, Rps21, Actb, Arhgdia, Gnai2, C11ORF70, Zfp628, Fhl2, Sgsh, Ubtf, Plekhg4, Rad51c,
Ttc38, Cldn5, Rplp2, Eef1a1, Rpl9, Hspa8, Rps28, Chst8, Ephx2, Id3, Cd74, Rpl19, Tgfbi, Rps14, Crabp2, Rasl10a, Trim8, B2m, Jak1, Rpl24, Errfi1, Dnase2a, Rps10, Prkcd, Kctd14,
Ccn5, Ihh, HLA-DRB5, Rpl7, Mms22l, Efs, Bpifb4, Nxf1, Nr5a1, Nucb1, H2ac4, Nupr1, Hnrnph1, Carhsp1, Gins3, Pdgfa, Rps5, Alas1, Cdc37, Igsf8, Pak4, Slc22a17, Plxdc2, Eif4h, Tuba1b,
Cd63, Foxo1, Grb14, Coro1c, Rcn3, Ltbp3, Sec61a1, Ddah2, Wwc2, Plcd4, Clu, Hmg20b, HLA-DQB1, Amhr2, Elk1, Srek1, Ptges, ZNF408, mt-Co2, Tsc22d1, Lama1, Pcbp1, Fam53a, Adora1, Jund,
Lgals3, Sema4c, Mfsd2b, Pde4c, Maged2, Hsp90b1, Evc2, Tnfrsf12a, Ca14, Dnaaf10, Inhbb, Atp5pd, Tuba4a, Itm2b, St3gal5, Clic1, Septin3, Psmb10, Tpt1, Tyrobp, Stmn1, Gng5, Nr4a1, Atp1b2, Cox7a2l,
Fkbp10, Ctss, Ppia, Hint1, Tuba1a, Gas6, Gla, Ptgfr, Map1lc3b, Rps13, Slc39a7, Pbld1, Socs7, Ccnd2, Ormdl3, Rps11, Tead2, Rpsa, Hccs, mt-Nd4l, Fosl2, HLA-E, Mybpc3, Cotl1, Cic,
Bok, Rpl11, Ddx3x, Klc2, Actg1, Lsm4, Rasgef1b, Ddx17, Myl12b, AKR1C3, Ndor1, Mtif2, Vim, Flna, Mbtps1, mt-Nd4, Sp110, Rpl37, Foxp4, Cyp17a1, Nrcam, Rps12, H2az1, Ccnb2, Creb5,
Fam20c, Akt1, Dhh, Rps8, Zfp703, Rplp0, Gadd45g, Gata4, Mex3c, Smarcb1, Tagln2, Gpc1, Cnmd, Aoc2, Srxn1, Apoe, C5ORF15, Rps26, Cxcl12, Slc3a2, Atp5f1a, FTL, Maged1, Creld2, Scamp4,
Fth1, Rpl38, Tmed3, Atp9a, Ung, Ddit4, Fam110a, Med16, C1ORF54, Mfge8, Glrx2, Timp1, Ass1, Mgat1, Poldip3, S100a4, Slc38a2

Down-regulated or lower (357):
Hax1, Tagln, Rps24, Cpe, Pitrm1, Hsd17b10, Glrx5, Aldh1a1, Aldh1a2, Sparcl1, F11r, Sem1, Aurkaip1, Eci1, Aldh3b1, Ccn2, C2, Eif3h, Hspe1, Cct2, Skp1, Atp5mk, Scap, Inhba, Coxfa4,
H2ac12, Adck5, Hsp90aa1, Mob4, Ndufa12, Pgk1, Mif, Rps18, Atp5mc1, Atp5mc2, Fau, Greb1, Dstn, Pdlim2, C19ORF70, Klf6, Rps15a, Uqcr11, Mrfap1, Eif4a1, Ywhaq, Zfp36l2, Cops9, Rps15, Dcaf11,
Psmb4, Igfbp6, Rpl18, Cish, Selenow, Rps7, Dnajb1, Gabarapl1, Bag1, Oaz1, CTSV, Scand1, Myl6, Rps9, Star, Crip1, Ecm1, Micos10, Psmb3, Htra1, Comp, Ano1, H2aj, Syvn1, Psmc1,
Rps17, Sdhd, Rpl13, Elovl5, Acsl4, Ppib, Tulp2, Gstm1, Sqle, Txnip, Pdrg1, Ndufb10, C20ORF24, mt-Nd2, Plp2, Suclg1, Neu1, Ctsb, Aco2, Sec61b, Lpcat3, Gpx3, Rps27a, Gapdh, Rpl13a,
Hspb1, Rpl15, Dbi, Psma3, Aebp1, Rpl23, Uqcrb, Slpi, Rpl37a, Sdhb, Lcn2, Selenbp1, Ctps1, Drap1, Nme2, Dpm3, Psmb5, Tle5, H2ac14-ps, Rpl26, Mmel1, C8ORF59, Polr2l, Itpr1, Romo1,
Psmb1, Slc25a11, Hsp90ab1, Sub1, Crispld2, Inha, Rnf128, Scx, Psma1, Cox5a, Cd81, Park7, Atp5f1d, Ovgp1, Vps28, Tmem147, Sod1, Nrn1, Atp5if1, Mdh2, Cisd1, Sugt1, Rps27l, Fdps, Pabpc1,
Scarb1, Gdf9, Pgam1, Slc39a4, Serinc3, Dcn, Hmgcs1, Atf5, Acly, Thyn1, Rgs2, Rpl14, Ltf, Anapc2, Rpl8, Cyp19a1, Dnajc15, Chchd2, Mrpl2, Med10, Fabp4, Dhrs7, Mgst2, Nt5c, Pebp1,
Oxtr, Rps16, Hp, Tle6, Bnip3, Usp50, Endod1, Xbp1, Idi1, Wbp1, Gpx1, Urod, Rbm5, C7ORF55, Ggh, Ndufs3, Npc2, Ndufc1, Csrp1, Plin4, C3, Rpl35a, Ran, Gpi1, Vdac1,
Anxa5, Rpl27, Rpl34, Plbd1, Prdx6, Mid1ip1, Ogn, Smoc2, Ndufb8, Abhd4, C14ORF2, Tmem86a, Ppp1ca, Fdxr, Atox1, Nop10, Acadm, Taldo1, Msln, Rpl10, Cavin2, Acot13, Cd151, Timm8b, Ndufa2,
Hacd3, Aldoa, Sumo1, H2ac20, Cox7b, Phb2, Cox8a, Dnaja1, Mrap, Tkt, Ndufs6, Anapc13, Anpep, Sod2, Cst8, Prss23, Tmem141, Atp5mc3, Eif3c, Rpl22, Mrpl51, Dpysl4, Fdx1, Cct5, Npm1,
Psma7, Rpl32, Eef1b2, Ddt, Rpl18a, DYNLT1, Atxn7, C14ORF1, Ctsh, Gamt, Sbsn, Msi2, Ndufc2, Comtd1, Plin5, Ndufa5, Me1, Acsbg1, Elovl6, Csrp2, Rpl5, ADH1C, Tra2a, H1f8, Lamp1,
Mgst1, Mindy1, Atp6v0e2, Rpl30, Gstm5, Upk1a, Vdac3, Tprg1l, Aif1l, Etfb, Krt19, Mrpl20, H2ac11, Snrpd2, Mcrip2, Ephx1, Timm17a, Ndufb9, Adipor2, Dnaja4, Ufc1, Rps2, Mrpl33, Rarres2, Cyp11a1,
Ndufv2, Rps23, Rpl6, Atp5f1b, Lsr, Chchd1, Ndufb7, Swi5, S100a10, C1qtnf12, Cfd, mt-Nd3, Bhmt, Igfbp5, Eif3l, Zp3, Mrpl53, Ndufb4, Spag7, Krt18, H3c1, Elof1, Bri3, Uck2, Rps3,
Rbbp7, Haus4, Cfh, mt-Co1, Avpi1, Nhp2, Rbck1, Ndufa1, Eif5a, Rps20, Ubc, Raly, mt-Cytb, Snrpb2, Ldhb, C12ORF73, Fgf1, Ebp, Tspo, mt-Atp6, Ssr4, Ndufb11, Timm13, Hspd1, Gsto1,
Ldha, Agpat3, Pcolce, Padi6, Cited1, Sc5d, Elovl1
